# AD-28-GJ71_0.01uM

Organism: Homo sapiens
Source: Harmonizome dataset NIBR DRUG-seq U2OS MoA Box Gene Expression Profiles
Set type: drug perturbation
Association: gene-drug perturbation associations by differential expression of gene following drug perturbation
Measurement: gene expression by RNA-seq

Dose=0.01uM, 2-(4-(2-Carboxyethyl)phenethylamino)-5'-N-ethylcarboxamidoadenosine, Adenosine A2A Agonists targeting ADORA2A (Novartis, 3086599)

Increased expression (94):
- LGALS1 (galectin 1)
- PPDPF (pancreatic progenitor cell differentiation and proliferation factor)
- C12orf57 (chromosome 12 open reading frame 57)
- TIMP1 (TIMP metallopeptidase inhibitor 1)
- S100A9 (S100 calcium binding protein A9)
- RPS5 (ribosomal protein S5)
- NDUFA11 (NADH:ubiquinone oxidoreductase subunit A11)
- PHPT1 (phosphohistidine phosphatase 1)
- RPL18 (ribosomal protein L18)
- SERP1 (stress associated endoplasmic reticulum protein 1)
- S100A6 (S100 calcium binding protein A6)
- RPL28 (ribosomal protein L28)
- DDTL (D-dopachrome tautomerase like)
- NDUFB7 (NADH:ubiquinone oxidoreductase subunit B7)
- MRPL13 (mitochondrial ribosomal protein L13)
- RPS15 (ribosomal protein S15)
- ELOB (elongin B)
- APRT (adenine phosphoribosyltransferase)
- HSD17B10 (hydroxysteroid 17-beta dehydrogenase 10)
- MZT2A (mitotic spindle organizing protein 2A)
- FAHD2A (fumarylacetoacetate hydrolase domain containing 2A)
- NDUFS8 (NADH:ubiquinone oxidoreductase core subunit S8)
- BLVRB (biliverdin reductase B)
- COX5B (cytochrome c oxidase subunit 5B)
- PAFAH1B3 (platelet activating factor acetylhydrolase 1b catalytic subunit 3)
- RPL18A (ribosomal protein L18a)
- NDUFA3 (NADH:ubiquinone oxidoreductase subunit A3)
- GNG5 (G protein subunit gamma 5)
- TPM2 (tropomyosin 2)
- TBCB (tubulin folding cofactor B)
- GPC1 (glypican 1)
- BOK (BCL2 family apoptosis regulator BOK)
- MZT2B (mitotic spindle organizing protein 2B)
- LSM7 (LSM7 homolog, U6 small nuclear RNA and mRNA degradation associated)
- GUK1 (guanylate kinase 1)
- HSPB1 (heat shock protein family B (small) member 1)
- NT5DC2 (5'-nucleotidase domain containing 2)
- CDC20 (cell division cycle 20)
- KRT18 (keratin 18)
- GADD45GIP1 (GADD45G interacting protein 1)
- C19orf33 (chromosome 19 open reading frame 33)
- SCAND1 (SCAN domain containing 1)
- MVP (major vault protein)
- KRT8 (keratin 8)
- ATOX1 (antioxidant 1 copper chaperone)
- NDUFS7 (NADH:ubiquinone oxidoreductase core subunit S7)
- SCRN2 (secernin 2)
- TUBB4B (tubulin beta 4B class IVb)
- RPL8 (ribosomal protein L8)
- KRT17 (keratin 17)
- POLR2I (RNA polymerase II subunit I)
- OAZ1 (ornithine decarboxylase antizyme 1)
- MRPS34 (mitochondrial ribosomal protein S34)
- RABAC1 (Rab acceptor 1)
- RPS2 (ribosomal protein S2)
- NAA10 (N-alpha-acetyltransferase 10, NatA catalytic subunit)
- BCAR1 (BCAR1 scaffold protein, Cas family member)
- DGCR6L (DiGeorge syndrome critical region gene 6 like)
- PRRX2 (paired related homeobox 2)
- RPL37A (ribosomal protein L37a)
- ATP5F1A (ATP synthase F1 subunit alpha)
- PARK7 (Parkinsonism associated deglycase)
- NDUFB10 (NADH:ubiquinone oxidoreductase subunit B10)
- NAA38 (N-alpha-acetyltransferase 38, NatC auxiliary subunit)
- ASL (argininosuccinate lyase)
- GSTP1 (glutathione S-transferase pi 1)
- NOL4 (nucleolar protein 4)
- MRPL14 (mitochondrial ribosomal protein L14)
- SCAF1 (SR-related CTD associated factor 1)
- SCYL1 (SCY1 like pseudokinase 1)
- ZNRD2 (zinc ribbon domain containing 2)
- RNF181 (ring finger protein 181)
- UBB (ubiquitin B)
- TSTD1 (thiosulfate sulfurtransferase like domain containing 1)
- PAXX (PAXX non-homologous end joining factor)
- CCT7 (chaperonin containing TCP1 subunit 7)
- NINJ1 (ninjurin 1)
- ROMO1 (reactive oxygen species modulator 1)
- FIBCD1 (fibrinogen C domain containing 1)
- IL34 (interleukin 34)
- SELENOM (selenoprotein M)
- TUFM (Tu translation elongation factor, mitochondrial)
- CISD3 (CDGSH iron sulfur domain 3)
- LMNA (lamin A/C)
- GSDMD (gasdermin D)
- ATP5ME (ATP synthase membrane subunit e)
- PSMC3 (proteasome 26S subunit, ATPase 3)
- TRAP1 (TNF receptor associated protein 1)
- MYL6 (myosin light chain 6)
- GAPDH (glyceraldehyde-3-phosphate dehydrogenase)
- VPS28 (VPS28 subunit of ESCRT-I)
- PCOLCE (procollagen C-endopeptidase enhancer)
- PRDX5 (peroxiredoxin 5)
- UQCC3 (ubiquinol-cytochrome c reductase complex assembly factor 3)

Decreased expression (192):
ERH, RABGGTB, AMPH, NUDCD2, BMP5, C9orf85, ATP1B1, MAPK14, HMGN3, TYMS, GTF3A, HMGN1, PPP3CB, RNF213, PPP4R3A, SPC25, EIF4G2, SPATS2, CLIC4, RMP64, SRSF9, NFKBIA, DONSON, TPT1, RPS3A,
TLN2, SRSF3, PCLAF, FSTL1, CCNC, TIMM9, SLC43A3, TFG, RTN4, USP32, PPA1, CHAF1B, SIK3, RAB22A, TMED10, FAAP24, YBX1, SH3PXD2A, VAMP7, GPATCH8, RPL7, RBM48, TGFBR2, COX7A2L, TNS3,
WHR1, ETFA, YWHAH, NDUFB5, CCNB1IP1, B3GALNT2, MTHFD2, DHRS2, CRIPT, PPP2CA, ERN1, PCLO, SRFBP1, MRFAP1, WRNIP1, SLC25A3, HDAC2, CAP1, RPS4X, PAQR8, KLF11, TMEM263, TOMM70, TPM1, ITGAE,
CHD1L, ZNF33B, GNAS, COMMD2, MRPS27, BTG1, PSMD7, TM4SF1, DGUOK, CDK2AP1, LIX1L, TYW2, ATMIN, DIPK1A, STXBP1, SLC25A21, PPP2R2A, SUPT20H, RSRC1, TSC22D1, PEX2, FUNDC1, PARP1, PPP1R15B, RYBP,
MCFD2, NADK2, SEC23A, CSDE1, CAMSAP2, NCOA4, C12orf75, ATP1B3, G3BP1, CEP95, RXYLT1, MAGEA12, OSBPL10, RPS20, RAB5IF, TP53RK, USP46, NDN, MAPK1IP1L, RACGAP1, NAPG, SENP1, TAB2, KRIT1, IFT54,
PTGES3, ADD3, SETD7, CNN3, SPNS1, YWHAQ, PPP1CB, COQ10A, WEE1, M6PR, TBC1D4, ZRANB1, AGFG1, CCDC97, VDAC2, DRC8, DHX15, PDE12, EXOSC3, WFDC3, SLBP, ARPC1A, PAPOLA, CDCA2, PDE8A,
COTL1, SAMD8, PIN4, PRKAA1, SEPTIN7, SCO1, DENND5A, TAF9, FBXO5, UBXN11, LGALS8, OSTC, SRSF2, CCZ1B, EMB, CERS2, SF3B1, ZNF354C, DR1, INSIG1, PAPSS2, LSM1, USP34, PTGFRN, SPAST,
RPS6, AFG3L2, NR3C1, DUSP12, DLG1, ZBTB5, PNRC2, EIF3L, HERPUD1, RBBP8, CCSER2, ZKSCAN8, CUL7, CTNNA1, PGRMC1, MESD, RAP1A

Link: https://pubchem.ncbi.nlm.nih.gov/compound/3086599
